Organism: Homo sapiens
Source: Harmonizome dataset CM4AI KOLF21J CRISPRi Gene Perturbation Atlas
Set type: gene perturbation
Association: gene-gene perturbation associations by differential expression of gene A following perturbation of gene B
Measurement: gene expression by RNA-seq

Increased expression (388):
MT1X, GSG1L, CROCC2, USP51, SPESP1, FAM53A, PLEKHG4B, RGS22, GMIP, DAXX, C19orf47, SPDYA, NMT2, MESP1, HYAL3, IGSF6, TCF24, SUSD2, CTSF, GZF1, PHYHIP, CA1, NELL1, SYTL1, CHTF8,
C6orf52, PYGM, AQP3, TNMD, PNCK, ZNF707, RPS6KL1, C2orf80, ALOX12B, TNS1, KLF5, PRXL2B, SMYD2, JOSD2, FAM180A, ADAMTS9, B3GNT3, EMILIN3, CRYL1, VCAN, KDELR2, SSH3, CLDN19, BLOC1S6, KCTD8,
LAMA4, CLCC1, IFT54, GNAI1, TSPOAP1, DYDC2, MGAT5B, KCNB1, C11orf52, SOX10, SH2D7, BTK, SPINK7, PLIN5, TOMM20L, SNRPA1, TBX6, FCGBP, QRFPR, DCBLD2, TCF7L1, VDR, OR2AG2, HES3, NXPH3,
PRKAB1, HAS1, SLC2A14, B3GALT4, PTGER1, CACNG1, GNAT2, ZSCAN22, SHISA7, PARP10, PDZK1, COQ6, PTCD2, ATOH7, CHD5, MYO16, MYO1G, EPHX4, TRPV2, SYCP3, SLC16A8, NPSR1, POU5F2, CPB2, NPY5R,
GABRA5, LBP, TAL2, SPINT3, ZNF239, SEMA5A, ZNF181, RBM5, ANKRD34A, SLC5A11, MYO1H, ADAM32, TMEM278, PROX2, TMPRSS7, ANO7, APOBEC3A, BATF3, SRGN, CNNM1, ALX3, MASP2, PAPOLB, RNF185, HSPA12B,
C15orf62, L3MBTL2, XKR6, EMILIN2, BDKRB2, ENKUR, CLDN10, CLDN15, TMEM121B, H4C13, DYNLT2, RAMACL, LOC124902436, CIMAP1D, C17orf114, TBC1D3I, CIBAR1, JAML, BEND5, TUBGCP5, TEPSIN, TMEM275, PGAP4, LORICRIN, H2AC13,
GASK1A, KIAA1614, BEST4, KRABD5, LGALS7B, TRIM65, BBS5, AGT, GLYCTK, MAPKAP1, CACNA1S, PTEN, OR2A25, NIPSNAP3B, SLC26A1, ASB15, ALK, CFAP74, HRH1, GJA5, PANK4, GGACT, HAPLN2, ALKBH6, ALG10B,
C3, MPPED2, DNAL4, PACSIN1, PNPLA7, PMP22, ZFP3, EXOC3L2, CCDC92, TLR6, PGF, MIP, UBL4B, RUNX3, C1QTNF2, C1QTNF1, ADGRE3, VCX, FZD9, DNAH10, TRAPPC11, UBQLNL, MAMDC4, BTNL8, AQP5,
RNFT1, ZNF544, LHFPL1, SLC6A17, MEGF10-DT, SLC11A1, SLC6A13, SLX4IP, GABRR1, PCDHGA7, URAD, OXGR1, TTLL10, TCEA3, KANK4, ECM1, TRIM29, QSOX1, CMTM5, PLA2G4B, SMIM22, DCAF12L2, NGF, GP1BA, MATN3,
CCDC157, LRRC43, PRKACB, ARHGAP23, ANKLE1, ZNF57, P2RY13, RUMY3, THNSL2, ABLIM3, SRCIN1, PLA2G2C, OPTC, SLC22A2, AHRR, CASQ1, PCSK1, C10orf105, CCDC71, PLA2G5, SMPD3, SYT3, LIF, ZPBP, BTG2,
PTCH2, NAT1, MYADML2, CFAP126, KCNN4, SOD3, FOS, CHST3, EGR2, ILDR2, HLA-DQA1, CTXN2, OCM, COL9A3, AMH, SIGLEC10, INPP1, SCN1A, SLC38A8, GNMT, PSG2, ZNF112, MSRB1, PADI2, LCA5L,
PRSS22, CD226, SETD3, CLCNKA, IRX3, NWD1, TENM1, PDGFB, CFAP57, TICAM1, PPP1R3D, CBR4, MS4A12, FGF9, KIF12, LPA, IL17B, NPB, DDX50, IL23A, TMEM213, ANK1, EPSTI1, RAMP1, SLC22A6,
CYP2B6, CERCAM, FUT8, NUTM2D, CLPSL1, ABCA10, C5AR1, STMND1, C9orf57, AK8, ANKRD33, TBC1D26, RAC2, THSD1, ELL3, VPREB3, SESN3, PITX1, ABCA2, TPO, TMEM86A, NOS2, CYP2J2, R3HDML, GSTT2,
ETV2, CCDC181, CCDC80, BST2, MLLT3, ANO6, ITGB3BP, JAKMIP2, TRAPPC5, DCDC2C, FAM114A1, TBC1D4, ATXN7L1, HPS4, LIMK2, MCOLN2, SHKBP1, POLE4, GAREM2, BICD1, H3C7, EIF3J, FAM117A, PSME1, WDTC1,
FBN2, C15orf40, EPM2A, OTUD7A, MYH10, CDC42BPB, TMEM266, PEX1, ZGRF1, ULK1, SLC25A13, HM13, MAP2, TEX22, GAS1, COL13A1, SMOX, EFCAB7, SLC38A5, DHRS3, SAPCD2, PALD1, ATN1, MYO3B, MMP16,
CLSPN, RFC3, ADAM10, EIF3G, GXYLT1, NPIPB13, SLC26A8, FOXD1, SLCO4C1, DPH1, MGARP, CCP110, ANP32E

Decreased expression (256):
RGS9, SLC37A1, UTP14A, CDK18, MIMS2, ZNF383, TM2D2, NRARP, MTO1, THRA, FBXO10, SCHIP1, TMEM198, MEF2B, CLPTM1, RNF166, UQCRQ, RPP40, LMF1, CCND3, TPT1, BOK, TSPAN15, KPNA2, KCTD5,
ACTR1B, SS18L2, STRA6, YTHDF2, SLC25A51, PRRG4, CHST4, MED19, AFP, COL4A3, ARHGAP27, BASP1, EGF, TSC2, ZXDC, PABIR1, SCAMP5, SERTAD1, H2AZ1, ATP6AP1, NEFL, IZUMO4, SOX21, RHOV, PRKAG2,
CMSS1, CFAP161, DCLRE1B, WDR24, PSMD9, UBA1, EXOSC7, RPRD1A, RRP1B, BEND6, GSTO2, MBD6, EIF4A2, TUBA1C, RPS13, TMEM144, GORASP1, TSC22D4, SMARCD3, DRC3, HDIP1, VPS8, CABLES2, ZNF185, PXDNL,
PSMB3, EML6, GFPT1, KIAA0319, ETV4, CAND1, RNF14, DGKB, RNF170, MMP26, SMDT1, ATMIN, ZNF343, WDR83, LBH, NUP210, RPSA, FYCO1, CCDC93, PSMG3, KIFAP3, CCDC106, CCDC97, ZNF626, MAP3K10,
TMEM183A, PI4KA, GCH1, PDPK1, ZBED4, HIVEP1, ADI1, LRP2BP, IGF1, TMEM62, SLC6A16, TEX264, PRADC1, ACAA1, GPBP1L1, TPCN1, IL15, SAFB2, YWHAH, ANKRD13B, JMJD7, GAS2, SLC29A4, TMCC1, GPS2,
APOBEC3D, CST3, TAF1C, COL6A3, ARHGAP1, TRIM11, CCDC40, TMEM237, ZNG1E, MBD3, S100A6, UPK3BL1, ATXN1L, KBTBD4, POLR2F, LAMC3, TWNK, GTF3C3, DPP8, FAM219A, HIRIP3, DAPK1, PTPRO, PGCKA1, MED21,
ZDHHC8, CRYZL2P-SEC16B, HDHD3, ROBO3, AKR1E2, ZNF501, ZNF287, WIPI1, CDC42EP5, HDAC11, POLQ, ADAMTS17, HDAC6, NOL4, MRPS25, MAPK1, HFM1, RBP7, BMPER, LEFTY1, STAG3, VAMP1, ZNF653, SYCE2, DFFB,
HYKK, KYAT1, SLC30A5, TRIM71, EFR3B, TGFA, SMTNL2, HCN4, SOD2, SRRM5, GPATCH1, CCDC183, RPS26, PREX1, MCAT, MPLKIP, PPA2, SMPD2, H3C6, GFY, ZNF658, NICN1, CALY, LINGO2, HPS6,
TMEM242, SCO1, LIN9, SLC2A6, CCKBR, ZNF841, SLC17A7, CLGN, FAM89A, CILP2, ZNF341, SAMD14, GNB3, EFEMP1, EFEMP2, NRG4, OLFML2B, PARM1, SPTBN5, ACOX2, SLC16A1, TK2, IPO13, GABRE, HSPB8,
IQCE, LIPT2, TNFSF12, BRF2, MRO, DCAF1, ZNF799, DCTN5, FAIM, MAP2K2, FRRS1L, DVL1, KCNV2, EGLN3, ZNF211, AASDH, PREB, RARS1, COA1, IER3IP1, SLC25A29, IFT43, NME7, PPIL4, APLP2,
RIMKLB, SLC24A3, TTC3, WDR44, MRPL3, NUDT5

Gene list: KRI1
KRI1 homolog (S. cerevisiae). This gene overlaps with the gene for cysteine endopeptidase AUT-like 4 in a head-to-tail orientation. [provided by RefSeq, Jul 2008] (NCBI Entrez Gene Database, 65095)
